Organism: Homo sapiens
Source: CM4AI KOLF21J CRISPRi Gene Perturbation Atlas, Harmonizome

Up-regulated genes (239):
ABHD1, ADAM20, ADAMTS9, ADGRG7, ADPRS, AGR2, AICDA, ANKRD33, ANKRD55, ANXA1, ARHGAP40, ARL10, ARL5B, ASIC3, ATP10A, AWAT2, B4GALNT2, BEGAIN, BGN, BLACAT1, BRAF, BRICD5, BTBD18, BTC, BTLA,
C19orf53, C1orf141, C1QTNF7, C6orf15, CA1, CAGE1, CALHM3, CAMK2A, CAMKV, CATSPERH, CCDC125, CCL27, CCL3L3, CCR3, CD274, CD28, CD2BP2, CDCP2, CERKL, CETN2, CFAP99, CHIT1, CHRFAM7A, CLCN4, CLEC20A,
CLEC4A, CLEC7A, COL6A6, CSNK2A3, CXCL14, CYBB, CYGB, CYP2C19, DAZAP2, DCDC2B, DDTL, DMBX1, DNMBP, DNTT, DOK7, DYTN, EHF, ELOA2, ERLIN1, ETV2, EXOSC8, FAM167A, FAM216B, FAM9C, FAR2,
FBXO39, FGD2, FGD4, FGF17, FGFR3, FIZ1, FKBP10, FOXO1, GCNT3, GJB3, GLI2, GNAT2, GNG14, GOLPH3, GPAT2, GPR137C, GPRC6A, GRP, GSDMA, GSDME, GSTM5, GSTT2B, GTF2F1, GTPBP6, GZMM,
H2AC20, H2BC11, H3C14, HAMP, HEPACAM, HHLA2, HIC1, HKDC1, HMG20A, HNF1B, HTR3C, ICAM4, IFIT2, IGF2, IL37, IRGM, ITK, ITPRID1, JMJD1C, KCNA6, KHDC1L, KLHL7, LAT, LGSN, LMX1A,
LPO, LRRC55, LRRC71, LRRIQ3, LRRN4, LRRN4CL, LY96, LZIC, MAGEA9B, MAGOHB, MAJIN, MAP1LC3A, MAP1LC3C, MAS1, MDFIC2, MED7, MGST3, MIP, MPV17L2, MRGPRX3, MSANTD1, MSC, MSX1, MYBPHL, MYH8,
MYLK2, MYOC, NEMF, NHLRC1, NPIPA9, NRAP, NUDT10, OR2T12, OR52N2, OR52P1, P2RX6, PADI4, PATL2, PCDHGB7, PDE7B, PLEKHG7, PLGLB2, PNMA8B, PPP1R14D, PRDX5, PRR22, PRUNE2, PTH1R, RD3, RGS8,
RNASEH2C, RNF13, RS1, RSPH10B2, RSPH9, RTP3, SAV1, SCIMP, SHB, SLC15A5, SLC16A11, SLC2A7, SLC45A2, SLC6A18, SLITRK1, SMYD1, SOHLH2, SPDYC, SPMIP7, STK31, SYNE3, SYS1, SYT15, TACSTD2, TAS2R5,
TBC1D22A, TBX1, TCP11, TET2, TEX19, TIMD4, TM4SF1, TMEM121, TMEM151B, TMEM52B, TMEM86A, TMEM86B, TNFRSF6B, TNFSF15, TNFSF4, TRAF3IP3, TRIM31, TRIM7, TRPM8, TSHZ1, TSPAN19, TTC9B, TTR, TXNDC12, UBIAD1,
UBOX5, UCN, ULK3, UNC13B, UPB1, VRK1, VWA3B, WDR82, ZC3H11B, ZC3H12B, ZNF182, ZNF492, ZSCAN20, ZSCAN4

Silenced gene: PLEKHG2
